Set: BRD-K64857848_-666_HA1E_6.0_h_10.0_um
Species: Homo sapiens
Database: Harmonizome dataset LINCS L1000 CMAP Signatures of Differentially Expressed Genes for Small Molecules
Set type: small molecule perturbation
Association: gene-small molecule associations by differential expression of gene following small molecule perturbation
Measurement: gene expression by L1000 assay

Increased expression (93):
STOM ARHGAP32 HMGCS1 GPD1L TMC5 CHI3L1 MEF2C PDPK1 RAB11FIP1 TUBB2A 1060P11.3 CLU ARID4B ODC1 AKR7A3 PEG10 BAMBI A2M ORM1 SPTAN1 LCN2 RARRES2 TIMP3 IFI6 MCL1
SCD BSG NXF1 EPHX1 CITED2 MAP1LC3B CADM1 CAMP CTR9 TENT5C PPP1R3C DNAJB9 TRIB2 GRN DEFA4 S100A8 TXNIP LYZ CTH HEXIM1 ADRB2 CXADR CD36 TPP1 MSMO1
DNAJA1 H2AC6 KLF4 IDI1 LGALS4 COL15A1 PRKAR2B H1-2 MMP12 HBP1 PTGS2 ROBO1 MFAP5 DSP SDC2 INSIG1 BTG2 ADIRF SPDEF JUND TOB1 ARG1 DUSP5 BIK PTGDS
FRAT2 H2BC4 WDR26 GC CCDC85B CLIC5 RGS2 ZFP36 GAGE3 CCNG2 CD24 CDKN1A C4BPA ENPP2 HERPUD1 ACSL3 MUC2 PER3

Decreased expression (62):
PFKP, XIST, PIGB, HMGCS2, LPAR1, NBN, PAN2, FBXL12, TIMM9, RASA1, KEAP1, CSGALNACT1, CCND1, RCN1, NETO2, COCH, EDN1, GSTO1, ALCAM, CBR3, PDLIM2, NMI, UCHL1, STAT6, LOX,
OXTR, APOD, COASY, CXCL14, TNFAIP2, FXYD5, MOK, RGS4, TLCD3A, LXN, STXBP2, SORBS3, LGALS3BP, LRRC41, KRT19, RHOBTB3, BEX1, MLLT11, TMSB15B, TGFB1I1, PNMA2, INTS3, NFKBIA, HSD17B11, SLC16A3,
ALDH3A1, IGF2BP3, JADE2, GUCY1A1, FOSL1, DLC1, TFPI2, ADGRE5, NME4, TM4SF1, RCAN1, VCAN
